Organism: Homo sapiens
Source: Enrichr library LINCS L1000 Chem Pert
Set type: genes differentially expressed after treatment with a drug or compound
Resource: https://clue.io/

Up-regulated or higher (54):
ADSL AKT1 ASPN ATP5F1D C2CD5 C5 CCL25 CCND1 CCR9 CDKN2D CEP72 CTF1 DICER1 DOCK6 EDA EPOR HEMK1 HNF4G HSD17B11 HSP90B1 IFI44L IGHM ITGB5 JPT2 KCNA2
LAMA4 MNAT1 MTERF3 NOS3 NPM1 PHKB PLSCR2 PLXDC1 PLXNA1 PODXL POLG2 POLR3F PPP1R14B PTK2B RFPL2 RFX1 RNASEH2A SLC22A1 SLC29A1 SLC30A10 SLC38A7 SMNDC1 SPPL2B SRC SSTR3
UBQLN2 VEGFA XK ZNF586

Down-regulated or lower (25):
ADM AIMP2 ASGR1 CETN3 CHD3 CHIC2 CMA1 COPB2 CRLF1 CYLD DAXX DCAF7 EBP EPS8 FCRL2 GATA3 GRK3 HLA-DMA HROB LINC01565 NPBWR2 OXCT1 PRMT8 RPN1 SUPT20H

Gene list: CPC012 A375 6H-BRD-K71935468-10.0
